Organism: Mus musculus
Source: Enrichr library Ligand Perturbations from GEO
Set type: genes differentially expressed after treatment with a ligand
Resource: http://www.ncbi.nlm.nih.gov/geo/

Up-regulated or higher (400):
1200015M12Rik, Arln, Hpf1, 2700079J08Rik, Pclaf, 3930401B19Rik, Aco2, Acot7, Acp3, Acsl5, Actb, Actr3b, Adnp, Afp, Ahcy, AI790276, Aimp2, Akr1c12, Alyref2, Ampd2, Anapc5, Ankrd37, Anxa8, Apex1, Aqp9,
Arpc3, Atf4, Atp5f1d, Atp5mc3, Atp5me, Atp5mf, Atp5mk, Atp5pf, Atp6ap2, Avil, Banf1, Basp1, Batf3, BC031181, BC094435, Bcap29, Birc5, Bms1, Bnip3, Bsg, Bud31, Bzw1, C1qbp, Cacybp, Calr,
Calu, Canx, Casp8, Cbfb, Ccnd2, Ccng1, Cct2, Cct3, Cct5, Cct6a, Cct7, Cd55, Cdc123, Cdk1, Cdk2ap1, Cdk6, Cdk8, Chchd1, Chchd4, Cisd1, Cisd3, Cish, Cks1b, Clnk, Clptm1l,
Cmas, Cnbp, Cndp2, Cnih1, Cops6, Cox17, Cox6a1, Cox7a2, Creld2, Crisp1, Cse1l, Csn1s1, Csn2, Csn3, Cst7, Ctsg, Cyb5a, Cyba, Cyc1, Cycs, Dctpp1, Ddit4, Ddost, Degs1, Dek,
Dhx15, Dis3, Dnajb11, Dnajc9, Dynll1, Dennd11, E430024C06RIK, Edem2, Eef1e1, Efhd2, Eif2s1, Eif2s2, Eif3c, Eif4a1, Eif4a2, Eif4a3, Eif5, Eif5a, Elovl4, Emg1, Emilin2, Emp3, Eno1b, Erh, Erp29,
Errfi1, Etfb, Fam20a, Fbl, Fdps, Fen1, Fkbp1a, Fkbp2, Fth1, G3bp2, Gcsh, Ghitm, Sap18b, Gm10221, Gm10293, Gm11847, Gm13363, GM19420, GM19558, Gm2710, Speer1h, Gm6788, Gm7334, Gmnn, Gnl3,
Golga7, Gorasp2, Got1, Gpd2, Gps1, Gpx1, Gpx8, Grpel1, H2az1, Havcr2, Hax1, Hint1, H2ac23, Hk2, Hmgb1, Hnrnpa0, Hnrnpab, Hnrnpf, Hnrnpu, Hopx, Hsd17b12, Hsp90aa1, Hsp90b1, Hspa5, Hspa8,
Hspd1, Hsph1, Id2, Ier3, Ifitm2, Il2ra, Il2rb, Immp1l, Impdh2, Irf8, Kcnmb2, Kpna2, Larp1, Lat, Lcp1, Ldha, Lgals3, Lilrb4a, Lman1, LOC100045848, LOC100504949, LOC381765, LOC665506, Lonp1, Lrrc59,
Lrrc8c, Lsm3, Lsm4, Lta, Ltb4r1, Lyar, Mad2l1, Manf, Mcm2, Mcm4, Mcm5, Mcm6, Mcm7, Mdh2, Med28, Mgat2, Micos10, Mki67, Mmadhc, Mob1a, Mogs, Morf4l2, Mrfap1, Mrpl12, Mrps17,
Mthfd2, Nars1, Ndufa12, Ndufa13, Ndufb11, Ndufb3, Ndufc2, Nhp2, Nkg7, Nme1, Nop10, Nop56, Npm1, Ca2, Nudcd2, Nup35, Nup62, Oat, Oaz1-ps, Odc1, Ost4, Ostc, P4ha1, P4hb, Padi2,
Paics, Pbk, Pcna, Pdap1, Pdcd5, Pdia3, Pdia6, Pebp1, Pecam1, Pfdn4, Pfkp, Pfn1, Pgam1, Phb1, Phf10, Phgdh, Pilrb1, Pim3, Pin1, Pkm, Pnma5, Pno1, Polr1d, Polr2k, Polr2l,
Pomp, Ppa1, Ppib, Ppp1cc, Ppp1r3b, Ppp2ca, Ppp4c, Prf1, Prmt1, Prmt5, Procr, Psat1, Psma2, Psma3, Psma4, Psma5, Psma7, Psmb2, Psmb7, Psmc3, Psmd12, Psmd14, Psmd6, Psmd8, Psph,
Ptges3, Ptma, Qdpr, RAB1, Rad51, Ran, Ranbp1, Rars1, Rbbp7, Rbmxl1, Rfc3, Rheb, Rhoq, Rhox2a, Rhox5, Romo1, Rpa1, Rpia, Rpn1, Rpn2, Rras2, Rrm2, Rsl1d1, Scd2, Sdhb,
Sec23b, Sec61a1, Sec61g, Selenos, Septin9, Serinc1, Serp1, Set, Sf3b5, Shcbp1, Slc2a1, Slc35b1, Slc3a2, Slc44a2, Slc7a1, Snap47, Snrnp27, Snrpb, Snrpd2, Snx17, Spcs1, Spcs2, Spcs3, Srm, Srp19,
Srp54a, Srp9, Srsf2, Srsf5, Srsf9, Ssr2, Ssr3, Ssrp1, Sub1, Tceal9, Tcp1, Tes, Thy1, Timm17a, Timm23, Timm8a1, Tipin, Tk1, Tma7, Tmco1, Tmed2, Tmed9, Tmem119, Tmem165, Tmem248,
Tmx1, Tnfrsf18, Tnfrsf9, Tomm5, Tpi1, Tuba1a, Tuba1b, Tuba4a, Tubb5, Tubb6, Tubg1, U2af1, Uqcrb, Uso1, Usp1, Usp39, Vcp, Vdac2, Vti1b, Wnk1, Xpo1, Ybx3, Ywhah, Zbtb32, Znhit1

Down-regulated or lower (200):
Zfas1, 2410006H16Rik, 9630010G10Rik, A130040M12Rik, Abracl, Actg1, Actr3, Akr1a1, Anxa1, Arhgdib, Atp5pd, Atp6v0d1, AW112010, B2m, Btf3, Btg1, Cd3g, Cd52, Cd53, Cd96, Cdc42ep3, Cfl1, Cnn2, Cox4i1, Cox7a2l,
Ctla2a, Ctla2b, Ctsd, Ctsw, Dazap2, Dctn6, Dennd4c, Dsc2, Eef1b2, Eef2, Eif1, Eif3e, Eif3f, Eif3i, Epsti1, Ero1a, Fasl, Fau, Fcgr3, Fkbp8, Gabarap, Glrx, Rps18-ps6, Gm10268, Gm12191,
Gm12508, H3f5, Rpl37rt, Gm3150, Supt4b, Gm4076, Gm6402, Gm8225, Gnai2, Gpsm3, Grina, Grn, Gstm1, Gyg1, Gzmf, Gzmg, Gzmk, H2-D1, H2-L, H2-Q7, H2-T23, Haus8, Hmgn2-ps1, Ifitm1, Ifitm3,
Itgax, Itm2b, Jdp2, Kars1, Lax1, LOC100044627, LOC100048552, LOC100503055, LOC630855, Ly6c1, Ly6e, Macroh2a1, Map1lc3b, Mknk2, Mt1, Mt2, Myl6, Myo1g, Ncf4, Ndufs2, Nherf1, Npc2, Nup210, Os9, Pcbp2,
Pde3b, Pglyrp1, Gpi1, Plac8, Plcg2, Pld3, Plin2, Ppm1g, Psenen, Ptprc, Rac2, Rgs1, Rpl10, Rpl10a, Rpl11, Rpl13, Rpl13a, Rpl14, Rpl17, Rpl17-ps10, Rpl18a, Rpl19, Rpl22, Rpl22l1, Rpl23a,
Rpl26, Rpl27, Rpl27a, Rpl28, Rpl3, Rpl31-ps17, Rpl32, Rpl34, Rpl35a, Rpl36, Rpl36a, Rpl36al, Rpl37a, Rpl38, Rpl39, Rpl7, Rpl7a, Rplp0, Rplp1, Rplp2, Rps10, Rps11, Rps12, Rps12-ps24, Rps13,
Rps15, Rps15a, Rps16-ps2, Rps19, Rps2, Rps20, Rps21, Rps23, Rps24, Rps26, Rps27a, Rps27rt, Rps28, Rps29, Rps3a1, Rps4x, Rps5, Rps6ka1, Rps7, Rps9, Rpsa, S100a10, S100a11, S100a4, S100a6,
Saraf, Sash3, Sat1, Selenop, Sema4a, Serinc3, Sh3bgrl3, Shisa5, Snhg8, Snrpe, Sqstm1, Stk17b, Sytl2, Tagln2, Tbc1d10c, Tbca, Trgv3, Tmsb10, Tmsb15a, Tmsb4x, Txnip, Uba52, Uqcrh, Vim, Ypel3

Gene list: interleukin-2_mouse_Cytotoxic T cell line_GDS3222_ligand:215
Study: GDS3222
